Organism: Homo sapiens
Source: Enrichr library LINCS L1000 Chem Pert
Set type: genes differentially expressed after treatment with a drug or compound
Resource: https://clue.io/

Up-regulated or higher (50):
ASPN, EDA2R, HSPH1, PLXNA1, PLSCR2, CPD, ATP6V1E1, SLC4A5, REEP4, SLC29A1, JADE2, RPL18, C5, PTK2B, CENPC, LHX1, ST6GAL1, DNAH9, ERLIN1, PAIP1, RRAGA, RFX1, CEP76, SOX11, PHGDH,
WSB2, IL6ST, MELK, GRM1, GAPDH, CCKBR, PLXDC1, ADH5, RREB1, RFPL2, BSPRY, TEX10, NPEPL1, WNT7A, NREP, ATP2B2, CDHR1, ZNF586, RPA1, ITGBL1, IGHM, RGS5, HSP90B1, GALR2, PKLR

Down-regulated or lower (21):
ADAR, AGR2, ARHGAP32, ARID5B, ASAP2, ASCL1, ASMT, ATG12, BABAM2, CDKN1A, CLEC7A, DHRS2, DLEC1, EIF5A, GNG5, HEMK1, HNRNPL, INTS3, ITIH4, JPT2, PRDM16

Gene list: CPC014 PC3 6H-BRD-K91701654-10.0
